Gene set: Proteins Enriched In Microglia Vs Splenic Monocytes PMID24316888
Species: Mus musculus
Database: Enrichr library HDSigDB Mouse 2021
Study: PMID:24316888
Set type: gene signatures collected for Huntington's disease research
Resource: https://www.hdinhd.org/

Genes (94):
- Ldhb (lactate dehydrogenase B)
- Hmgn1 (high mobility group nucleosomal binding domain 1)
- Fubp3 (far upstream element (FUSE) binding protein 3)
- Tmcc3 (transmembrane and coiled coil domains 3)
- Dis3 (DIS3 homolog, exosome endoribonuclease and 3'-5' exoribonuclease)
- Myo1b (myosin IB)
- Dpysl2 (dihydropyrimidinase-like 2)
- Abhd15 (abhydrolase domain containing 15)
- Nat10 (N-acetyltransferase 10)
- Flt3 (FMS-like tyrosine kinase 3)
- Zc3hav1l (zinc finger CCCH-type, antiviral 1-like)
- Tgm3 (transglutaminase 3, E polypeptide)
- Cdnf (cerebral dopamine neurotrophic factor)
- Nit2 (nitrilase family, member 2)
- Cryl1 (crystallin, lambda 1)
- Oxt (oxytocin)
- Samsn1 (SAM domain, SH3 domain and nuclear localization signals, 1)
- Vta1 (vesicle (multivesicular body) trafficking 1)
- Sec22b (SEC22 homolog B, vesicle trafficking protein)
- Pwp2 (PWP2 periodic tryptophan protein homolog (yeast))
- Lgmn (legumain)
- Grn (granulin)
- Fam98b (family with sequence similarity 98, member B)
- Necap1 (NECAP endocytosis associated 1)
- Slc4a2 (solute carrier family 4 (anion exchanger), member 2)
- Atg4b (autophagy related 4B, cysteine peptidase)
- Ptpn23 (protein tyrosine phosphatase, non-receptor type 23)
- Nolc1 (nucleolar and coiled-body phosphoprotein 1)
- Nudt16l1 (nudix hydrolase 16 like 1)
- Epb41l2 (erythrocyte membrane protein band 4.1 like 2)
- Mtr (5-methyltetrahydrofolate-homocysteine methyltransferase)
- Myf5 (myogenic factor 5)
- Myef2l (myelin expression factor 2 like)
- Rbm17 (RNA binding motif protein 17)
- Odad4 (outer dynein arm complex subunit 4)
- Pde3b (phosphodiesterase 3B, cGMP-inhibited)
- Crybb1 (crystallin, beta B1)
- Epdr1 (ependymin related 1)
- Ssu72 (Ssu72 RNA polymerase II CTD phosphatase homolog (yeast))
- Csad (cysteine sulfinic acid decarboxylase)
- Cacna1b (calcium channel, voltage-dependent, N type, alpha 1B subunit)
- Maea (macrophage erythroblast attacher)
- Cbx1 (chromobox 1)
- Ctsl (cathepsin L)
- P2ry12 (purinergic receptor P2Y, G-protein coupled 12)
- Tm9sf4 (transmembrane 9 superfamily member 4)
- Arl11 (ADP-ribosylation factor-like 11)
- Scrn3 (secernin 3)
- Ganc (glucosidase, alpha; neutral C)
- Basp1 (brain abundant, membrane attached signal protein 1)
- Rpgr (retinitis pigmentosa GTPase regulator)
- Atp5pb (ATP synthase peripheral stalk-membrane subunit b)
- Ubtf (upstream binding transcription factor, RNA polymerase I)
- Trmt6 (tRNA methyltransferase 6)
- Ctsd (cathepsin D)
- Tppp (tubulin polymerization promoting protein)
- Apex1 (apurinic/apyrimidinic endonuclease 1)
- Pon3 (paraoxonase 3)
- Nedd1 (neural precursor cell expressed, developmentally down-regulated gene 1)
- Pura (purine rich element binding protein A)
- Ckb (creatine kinase, brain)
- Ppt1 (palmitoyl-protein thioesterase 1)
- Bin1 (bridging integrator 1)
- Gas7 (growth arrest specific 7)
- Abr (active BCR-related gene)
- Ipo7 (importin 7)
- Ccdc90b (coiled-coil domain containing 90B)
- Rgs10 (regulator of G-protein signalling 10)
- Odad1 (outer dynein arm docking complex subunit 1)
- Dnajc7 (DnaJ heat shock protein family (Hsp40) member C7)
- Sting1 (stimulator of interferon response cGAMP interactor 1)
- Acads (acyl-Coenzyme A dehydrogenase, short chain)
- Gpatch8 (G patch domain containing 8)
- Clpp (caseinolytic mitochondrial matrix peptidase proteolytic subunit)
- Aldh7a1 (aldehyde dehydrogenase family 7, member A1)
- Ddx19a (DEAD box helicase 19a)
- Polr3b (polymerase (RNA) III (DNA directed) polypeptide B)
- Cutc (cutC copper transporter)
- Dlgap4 (DLG associated protein 4)
- Hmga1 (high mobility group AT-hook 1)
- Gja1 (gap junction protein, alpha 1)
- Nefl (neurofilament, light polypeptide)
- Morc3 (microrchidia 3)
- Ppil3 (peptidylprolyl isomerase (cyclophilin)-like 3)
- Dkc1 (dyskeratosis congenita 1, dyskerin)
- Ddx42 (DEAD box helicase 42)
- Xirp2 (xin actin-binding repeat containing 2)
- Raly (hnRNP-associated with lethal yellow)
- Dnah8 (dynein, axonemal, heavy chain 8)
- Hspd1 (heat shock protein 1 (chaperonin))
- Gmpr2 (guanosine monophosphate reductase 2)
- Mpi (mannose phosphate isomerase)
- Rbbp9 (retinoblastoma binding protein 9, serine hydrolase)
- Nipsnap3b (nipsnap homolog 3B)
